Organism: Mus musculus
Source: Enrichr library HDSigDB Mouse 2021
Set type: gene signatures collected for Huntington's disease research
Resource: https://www.hdinhd.org/

Genes (67):
- Aqp1 (aquaporin 1)
- Aqp4 (aquaporin 4)
- Azgp1 (alpha-2-glycoprotein 1, zinc)
- Bag3 (BCL2-associated athanogene 3)
- Bbox1 (gamma-butyrobetaine hydroxylase 1)
- Bcl6 (B cell leukemia/lymphoma 6)
- Btg1 (BTG anti-proliferation factor 1)
- C4b (complement C4B)
- Cd44 (CD44 antigen)
- Ddit4 (DNA-damage-inducible transcript 4)
- Dnajb6 (DnaJ heat shock protein family (Hsp40) member B6)
- Dtna (dystrobrevin alpha)
- Efemp1 (epidermal growth factor-containing fibulin-like extracellular matrix protein 1)
- Efhd1 (EF hand domain containing 1)
- Egfr (epidermal growth factor receptor)
- Emx2 (empty spiracles homeobox 2)
- Erbin (Erbb2 interacting protein)
- Ezr (ezrin)
- Fam107a (family with sequence similarity 107, member A)
- Fgf2 (fibroblast growth factor 2)
- Flcn (folliculin)
- Gem (GTP binding protein overexpressed in skeletal muscle)
- Gfap (glial fibrillary acidic protein)
- Gja1 (gap junction protein, alpha 1)
- Hspa1a (heat shock protein family A (Hsp70) member 1A)
- Hspa1b (heat shock protein family A (Hsp70) member 1B)
- Hspb1 (heat shock protein family B (small) member 1)
- Id4 (inhibitor of DNA binding 4)
- Ifitm1 (interferon induced transmembrane protein 1)
- Ifitm2 (interferon induced transmembrane protein 2)
- Il17rb (interleukin 17 receptor B)
- Itgb4 (integrin beta 4)
- Itpkb (inositol 1,4,5-trisphosphate 3-kinase B)
- Kcnn3 (potassium intermediate/small conductance calcium-activated channel, subfamily N, member 3)
- Lamp2 (lysosomal-associated membrane protein 2)
- Lpl (lipoprotein lipase)
- Lrp4 (low density lipoprotein receptor-related protein 4)
- Maff (Maf bZIP transcription factor F)
- Mid1ip1 (Mid1 interacting protein 1 (gastrulation specific G12-like (zebrafish)))
- Mybpc1 (myosin binding protein C, slow-type)
- Nfkbia (nuclear factor of kappa light polypeptide gene enhancer in B cells inhibitor, alpha)
- Notch2 (notch 2)
- Ntrk2 (neurotrophic tyrosine kinase, receptor, type 2)
- Nupr1 (nuclear protein transcription regulator 1)
- Palld (palladin, cytoskeletal associated protein)
- Pax6 (paired box 6)
- Pde4dip (phosphodiesterase 4D interacting protein (myomegalin))
- Plod2 (procollagen lysine, 2-oxoglutarate 5-dioxygenase 2)
- Plpp3 (phospholipid phosphatase 3)
- Plscr4 (phospholipid scramblase 4)
- Pon2 (paraoxonase 2)
- Prpf4b (pre-mRNA processing factor 4B)
- Rab31 (RAB31, member RAS oncogene family)
- Rhobtb3 (Rho-related BTB domain containing 3)
- Sdc4 (syndecan 4)
- Sgk1 (serum/glucocorticoid regulated kinase 1)
- Slc14a1 (solute carrier family 14 (urea transporter), member 1)
- Slc1a3 (solute carrier family 1 (glial high affinity glutamate transporter), member 3)
- Slc5a3 (solute carrier family 5 (inositol transporters), member 3)
- Slco4a1 (solute carrier organic anion transporter family, member 4a1)
- Sox9 (SRY (sex determining region Y)-box 9)
- Stom (stomatin)
- Tmem47 (transmembrane protein 47)
- Tob2 (transducer of ERBB2, 2)
- Tpd52l1 (tumor protein D52-like 1)
- Vcan (versican)
- Zfp36l1 (zinc finger protein 36, C3H type-like 1)

Gene list: Genes Up-Regulated In HD Grade 2 Markers In Human Frontal Lobe (HG-U133A) GSE3790
Study: GSE3790
